Organism: Homo sapiens
Source: Enrichr library Sciplex Drug Perturbation Signatures 2025
Set type: genes differentially expressed after treatment with a drug or compound
Resource: https://jaspar.elixir.no/

Up-regulated or higher (498):
XPR1, TRPC4AP, ADAMTS3, PLOD1, MTHFR, HSP90AB1, ATP2B4, YWHAE, SFTPA2, NSUN4, RAD18, MNAT1, MORF4L2, USP8, NR3C1, B3GALT6, TMEM43, SS18, CANX, LRIF1, ACLY, TUBB, CHD4, PRKCE, RAB3GAP2,
KCTD20, SDCCAG8, RNF4, TNFAIP8, FBXO11, SNAP29, LRRC41, MAP1B, HSPA8, CDK5RAP2, CALR, RBFOX2, GATA2, RAPGEF2, SKP1, SBNO1, HS3ST3A1, TFDP2, DSG2, POLR1B, RNGTT, TRIP12, RANBP9, RBM41, RERE,
SPC25, NOP56, UBA2, KIAA0319L, BCAS3, CELSR2, UGGT1, EEF2, RAD21, RSRP1, RBM15, TMEM131L, CNOT6L, SATB2, ASCC3, TXNRD1, CCT8, PDIA3, LARP4, MUSK, HDAC7, STRN3, SRBD1, GOLGA2, CTSD,
MZT2A, GSE1, CUL5, PRIM1, ZMYM4, PCDH9, REEP5, RIC1, RB1CC1, ANKS1A, EIF3E, SF3B1, GMPS, SSB, SPAG9, WDR4, PHF12, XPO6, NCOA4, WDR44, RPSA, USP22, MCM3AP, ZFPM2, PKN2,
FBXO42, TBL1XR1, EIF2AK4, VEZT, OLA1, RPS14, THRAP3, GFPT1, FARS2, IPO11, RAD23A, ACER3, LIMS1, PDZD2, PPP2R2A, SPIDR, RPS7, SEPTIN9, CALM2, PEX6, HBA2, GLUL, GTF2F2, NUCB1, TMC6,
SPTBN1, RAB5A, DCAF16, ATP6V0A2, LPCAT1, RNF126, TBC1D5, PRRC2C, URI1, ZC3H3, ZNF609, BCR, MAGED1, ATP2A2, XPO1, PCM1, RPL11, RNPS1, TXNIP, MYCBP2, IREB2, ATP1B3, USP48, WEE1, MRTFB,
HS2ST1, SMIM14, AKAP8, CNOT7, RBBP8, MAP4K3, NBAS, FOXK2, TMX2, PSMB7, PRIM2, SLC35E2B, PPIB, HERC2, SRSF11, COPZ1, SERBP1, GALK2, NCOA3, CST3, FAF2, ZNF652, TGFB1, NUP43, PPP1R9B,
MCM7, MED13L, STRIP1, TES, UHRF2, LOC112694756, PDIA6, RPL37, HERC4, UVRAG, RPL26, NF1, PLCB1, CAND1, AP2M1, RNF38, UBA3, ATP2B1, DDIT3, RPL12, JMY, USP12, MYO9B, ZC3H7A, GTF2E2,
COX7A2, FUBP3, VAV1, SLMAP, SAFB, UPF2, ILRUN, NSRP1, DDX52, COPB2, PPP2R5E, LPCAT3, HADHA, POLH, NUP153, MBNL1, LIMK1, RPL35, ATXN7L3B, KAT6B, NFE2, CAPNS1, CLASP2, NR6A1, POTEF,
ZSWIM6, BMS1, HSDL2, TSEN2, LAPTM4B, PPA1, TAOK3, MTREX, USP15, EIF2B3, WNT5B, HBG2, ANKRD17, MDK, NPAT, PRKCSH, RPLP2, CLIC1, MAN2C1, DLG1, SMC4, RPL27, TMEM116, SUMO2, TXN2,
CMBL, ASXL2, SSBP3, QSER1, CD151, SETD3, PPP3CC, ACVR1B, HSPG2, ITPKC, TMEM248, SH3GL1, DNAJC7, RNASEH1, TESK2, REPS1, GSR, RPL15, UBE2I, AATF, AMBRA1, VRK3, SEPTIN11, HOOK3, NAP1L1,
RPL7A, ELAVL1, STAT5B, WSB1, MIER1, PLEKHA5, ZBTB7A, SKIC3, STX12, RPL10A, SACK1A, BSG, TMEM164, DCTD, TANC2, PPP1R10, PRDX5, EIF3A, FNIP1, TNRC6B, XPO7, PILRB, NUDC, NSD3, CEP83,
LDHB, IPO5, HEATR5A, HNRNPD, NOL9, PTBP2, ERP44, EIF4E, DNAJB6, TUT4, CNTROB, RPTOR, RARS2, RBMX, ATP6V1D, INVS, HM13, PRKAR2A, GPBP1, RYBP, PDS5A, RPS6KC1, ADARB1, ACAP2, INSIG1,
VPS72, BFAR, PRMT2, NUP54, ENO1, NMT1, RCOR1, E2F3, ELP4, CBR4, POU2F1, IMMT, EPC1, TFPI, LEO1, SORT1, SQSTM1, ATP11B, RAI1, IRF3, PIBF1, PRR11, TLK1, DUT, COASY,
ARID1A, YWHAQ, TRA2A, LARP4B, NUCKS1, OGA, TYW1, PCCA, NRIP1, SMARCC2, PAPOLG, PITPNA, DIAPH1, ROCK2, PLEC, JUP, NCOR1, RAD54L2, RPN2, GCLM, RSRC2, MLEC, TOP1, ZNFX1, PKM,
PIAS1, BAG2, VDAC3, HSD17B4, EPS15, TOP2B, USP9X, SCARB1, KDELR2, HIPK2, CHD7, UBE2E1, RNF24, ZNF791, ADNP, NR2F2, PACSIN2, MED15, GAPDH, CLIP1, SLC9D1, NPEPPS, EIF3I, RAB3GAP1, CYRIB,
ADGRB3, HNRNPA1, R3HDM2, RBM28, SEC31A, PRKRIP1, RBBP6, MINDY2, NDUFV3, PDE7A, KANSL1, SET, DNA2, ZNF146, ZNF106, PTBP3, HBE1, RPLP1, RPL3, CHCHD3, DDX56, ACTR2, COX8A, G3BP2, DHX29,
TM9SF3, EYA3, SIK2, LNPEP, LRPPRC, LMBR1, RPL4, ATP2C1, SRPK1, RELCH, CSNK1A1, P2RX1, MCL1, PDLIM5, NUDT3, SUPT6H, HNRNPUL1, EXOC6, TXNDC12, NEMF, SASH1, VPS13B, SEC22C, GSK3B, RPS12,
KPNA4, SNX13, NAV1, RAB1A, MEAF6, PRR14L, PIK3CB, NAT10, FAM78A, RPL23A, YME1L1, SNRNP200, PTCD3, PHF19, EIF2S1, NFE2L1, CD46, TNPO3, R3HCC1L, AGO3, MTDH, PHGDH, RPS5, PTBP1, PSMD1,
MOV10, HECTD4, UBA6, RACGAP1, RNF216, ANTXR2, SCAMP3, COMT, ABCB7, SPOP, BAZ2B, HMGCR, LDHA, AAK1, NSD1, RAP1B, PTPRA, NMU, CUEDC1, CPSF3, RPL14, PHIP, RB1

Down-regulated or lower (499):
SCN9A, FOXP1, TMEM181, RC3H2, NPM1, PAFAH1B1, SCAF1, DSCAM, OGT, RABEP1, TRAPPC12, UBAP2L, TMOD1, ANKRD11, ST8SIA6, HSPD1, CLIP2, MON2, USP7, PHC3, AZIN1, FAM117A, XPO4, DENND5A, CAB39,
ITPR1, PNISR, ZFYVE27, TNIK, THUMPD3, B3GALNT2, RHOH, MAP3K20, IGF2BP1, TAF15, RASSF3, UCHL5, ATF5, MSH3, GAPVD1, NSMCE2, NR1H2, PXDN, SLC35F5, AMOTL1, CDK13, BRCA2, SLC6A6, BCKDHB, GNAQ,
IMMP2L, ATG7, NUP210, KNTC1, USP32, CAPN2, ZMYND8, NDUFS4, PTK2, RAB11FIP1, TNRC6A, ANKIB1, SRPK2, TRAPPC10, PPM1E, PTPRS, CAPZB, NUFIP2, KCMF1, SMARCC1, DIAPH3, CENPP, ECPAS, CWF19L1, CTBP2,
DENND4C, CERT1, ZBTB35, AGAP1, ESYT1, PPIP5K2, PARD3B, MTOR, CALN1, ST6GAL1, ARL15, UBE2B, LDLR, CCM2, RSBN1, NDE1, VPS13A, GFOD1, PMEPA1, UNC13D, CHAF1A, LHFPL2, PHTF2, MIPOL1, TARS3,
CBX5, SFT2D1, NCAPG2, TMEM245, SUGP2, RAB27A, EPB41, FHIT, RAD9A, SENP7, MTF2, PLCL1, AAGAB, KLHL5, FGF13, NT5C3A, KRIT1, KDM5C, CPED1, MED12, CCNL2, CDC45, CEP350, TCF3, SP100,
GTF2IRD1, PTPRB, MAN1A2, H2AC6, GOPC, EGLN1, TMEM108, EHMT1, NR2C2, CREM, ATP6V0B, MAGI3, NAA25, POLK, NFATC2, PIP5K1B, BTBD7, ZNF638, KIAA1328, PHACTR4, UBC, CDC27, HNRNPR, HNRNPH1, PTPN7,
ACADM, MICAL2, ARID1B, BMPR2, MAP3K5, PRDM10, NUP42, TIMP1, CHD9, PRKCB, MBNL2, HIBADH, EXOC4, ESYT2, CBX1, FBXO34, GALM, NUP205, MIA3, SLCO2B1, STRIP2, ABL1, RTN3, CMSS1, ADAM10,
TASP1, KIF4A, DCAF12, FKBP15, GATAD2A, BAIAP2L1, COG5, SIPA1L3, MMS22L, NCOA2, CASP8AP2, FNBP4, KPNA1, ALDH1A2, RPS10, KMT5B, BMPR1A, RORA, SCFD2, TRIM44, PPM1G, RABGGTB, CPAP, DDX6, CASS4,
SSH2, CNN2, PTK2B, GMPR, EIF4G3, MBD5, SSR1, CSTPP1, PROC, TCP1, EPB41L2, KAZN, ASH1L, CBL, CEP170, NDUFS1, LCORL, DAPK1, RSBN1L, KSR1, TNNT1, PELI1, MEIS2, ATAD2B, NDC1,
UBAP2, RIC8B, CDC25C, KIF20B, C2CD3, USP6NL, TNRC6C, DCAF1, YES1, TUBA1B, TSC22D2, RELN, GABRG3, PTPN4, APTX, NCOA1, MEF2C, HSPA4L, PHTF1, ZNF431, ARFGEF1, ACACA, CHST11, PIP4K2A, NOSIP,
MYH10, PPP3CB, HERC1, RASA2, UBN2, ADGRE2, LTBP1, ASPM, TENT4B, HELZ, RBM17, MAP2K1, FAM20B, RFC2, MTERF1, CEP57, MRTO4, TUBGCP3, JMJD1C, MARCHF3, MCU, TBC1D9B, LCLAT1, PLCD1, TAMM41,
DDHD1, ESRRA, GTF3C2, ARHGEF11, HNRNPU, STT3B, ITGB1, CSDE1, CTNNBIP1, WWC2, AFDN, ARID2, DDX10, NFAT5, TPGS2, ZNF804A, ZFPM1, GOLGA4, PHKA2, CR1L, RAPGEF1, DOCK11, UBXN2A, JAK1, PRC1,
DIS3L2, NFATC2IP, EPRS1, MGAT5, BPTF, CATSPER2, GLG1, KLHL23, TYMS, HIPK3, NPRL3, NUP107, ABL2, STXBP1, PKP4, STEAP1B, IGSF3, SEPTIN6, NCKAP1, UBE2O, PSMA1, EPB41L5, CEP192, TNFRSF10B, MYO18B,
TLN1, FER, KNSTRN, P4HA1, NEBL, GTPBP10, AHCTF1, SMIM8, GPD2, ARHGAP11A, LONP2, FYTTD1, HARS1, ANK1, PRKCA, CD2AP, MARCHF8, CWF19L2, ADD3, GDA, MTHFD2, UBE2D2, PEAK1, TMEM131, RPS13,
CSNK1G2, DTL, DGCR2, AP3B1, ZNF318, TBC1D23, DTNBP1, TNRC18, DOCK9, PRKAR2B, PRRC2B, TOMM6, TET1, RC3H1, CMTM4, HOMER2, SORCS1, GPHN, PDE4D, FANCD2, SREBF2, SYK, PIP5K1C, ZNF83, ABHD18,
RHOT1, BZW2, CDH12, AGPAT3, SLC39A6, CREB3L2, AIG1, SUMF1, ARHGAP18, PSMA5, LIN28B, EARS2, TFG, ZCCHC7, P4HB, RABEP2, FBXW8, FN1, MGA, ZEB2, ZCCHC2, EXOC6B, GON4L, FUBP1, ZC3HAV1,
NUP214, RHCE, SCAND3, RBM6, UBR3, HUWE1, ZFAND3, SEC11A, KRT18, R3HDM1, WWOX, SMYD3, RNF217, SYNJ2, UBTF, TEX15, PAN3, WASF2, CTCF, MACC1, SETD2, SFPQ, STIM1, H4C8, MPHOSPH9,
PAIP2, RFX3, TJP1, DPH5, TENM1, CMIP, AK1, DENND1A, PROS1, EMC8, SERF2, HSPA4, MAN1A1, CERS6, CDC42SE2, RO60, TBL1X, HSPB1, BAZ2A, PPIA, SCD, GOLGA8B, DNAH14, RALA, BID,
CCNY, TOP6BL, SLC29A2, SIPA1L1, SARS2, DPP7, ADIPOR2, AKAP9, XRN1, POLE2, HSPA9, PGPEP1, HNRNPF, AFG2A, BICRAL, KDM4C, KMT2C, MAML2, ZZZ3, RNF213, AUH, MBTPS1, TPR, ACSM3, SNX1,
TBC1D20, CSPP1, NQO2, FAM222B, TAF4B, NIBAN1, SKA2, NETO2, ABCC1, PNPT1, TMEM41B, TRAPPC8, KBTBD2, VCL, CDYL, FASTKD1, NFIB, CDK12, BRAF, MKLN1, MAN2A2, EXOC2, IQCB1, RAB28

Gene set: K562 DAPHNETIN 10NM 24H
